CRCGN013_HEPG2_24H:D21
Homo sapiens, Harmonizome dataset Carcinogenome Chemical Perturbation Carcinogenicity Signatures

trichlorofluoromethane 10.0 um perturbation at 24 h in HEPG2 (Carcinogenome)

Set type: small molecule perturbation
Association: gene-small molecule perturbation associations by differential expression of gene following small molecule perturbation
Measurement: gene expression by L1000 assay

Increased expression (19):
CHN1, SSBP2, CDPF1, ABCC5, GPER1, GATA3, SNX7, DDX42, ADAT1, CYCS, HLA-DMA, H2BC12, GSTZ1, LRP10, TIAM1, TP53, NOTCH1, NUDT9, CUTC

Decreased expression (23):
CCNB2, CD320, GNAS, C2CD5, GOLT1B, ZNF586, ZW10, MRPS2, DNM1L, MAP4K4, CSNK1E, ALDH7A1, TLR4, ARID5B, UBE3C, POLR2I, ZNF280D, CDC20, ETNK1, OXA1L, PARP6, RESF1, CRK
